BRD-K49742819
Homo sapiens, Harmonizome dataset LINCS L1000 CMAP Chemical Perturbation Consensus Signatures

Set type: small molecule perturbation
Association: gene-small molecule associations by differential expression of gene following small molecule perturbation
Measurement: gene expression by L1000 assay

Increased expression (241):
MGST2, SYK, TSPYL1, SERPINB13, ZBTB24, EMP2, FCGR2A, VDAC1, CASQ1, CD86, MUC1, FRMD4A, FCGR2B, MTCL2, ADCYAP1R1, ADAP2, GAGE1, RNASE6, ACSF2, HLA-DRB6, RNASET2, MCCC1, COL4A3, NAAA, SYNGR2,
CCDC7, CLEC7A, RUFY3, NPY6RP, CYP2U1, CD1C, ZNHIT3, SMS, TLR2, DCLK2, MAOA, EBLN2, TTC39A, TYRP1, PTPRO, KIF13A, HLA-DMA, TOB1, R3HCC1L, RPL23AP32, BANK1, CLEC4A, MS4A6A, TLR5, MS4A5,
CDKL2, RANBP17, HLA-DPA1, ATM, CRLF2, FCF1, PSMC1, GPR143, DAB2, FAM66D, MARCHF1, MTIF2, PTPRB, CD209, TTC22, HLA-DQB2, CD1A, NIPSNAP3B, ADORA3, CMTM6, CD55, HERC3, ZBTB44, FGF20, L3MBTL1,
SP110, FCER1A, LPP, FIG4, EFCAB14, PEX7, PTGER4, MYB, BTBD18, H4C1, YTHDC2, MRAP, TLR7, SCAF4, SNX29, MAP2K6, PRAMEF11, CBFB, TYR, SLC68A1, ABCA4, PACC1, OR1D2, LY86, COPS6,
SIGLEC1, CLEC10A, GPR75, NUCB2, KLHL29, NOX1, ADAT1, RPL4, DDT, MSH6, SIGLEC7, ALOX12, ZNF652, YWHAB, ALOX5, RBM47, NUP43, ELF5, TXN, TFCP2L1, OR1E1, TMLHE, GDAP2, ATG10, SLC35E3,
BARD1, CENPU, CCT5, OR2C1, CADM3-AS1, RNASE1, TSPY1, KYNU, SLC5A7, SFMBT1, PPT1, KRT8, CEP170, C1QB, VAMP8, PSME3IP1, PEX3, LIPT1, UBE2A, HLA-DMB, GSTT2, RAB21, PLP2, CEP41, FGF23,
AGA, SPINK5, OSBPL11, ALDH5A1, SLC5A4, ARAP2, PTPN3, RACK1, EOLA2-DT, HLA-DRA, MFSD1, FAT1, KLF5, TRIM32, H3-3B, HSD17B11, SCNN1A, TRIM66, MYOF, ALCAM, ADAM28, DCHS2, DHX40, CRYZ, ADGRF1,
ALDH3B2, TLR1, LGALS13, TMEM62, AMOT, OCA2, ANOS1, AMIGO2, UCP2, MAN2B2, PRKG2, PHB1, NR3C2, SLC46A3, ME1, CIITA, KRT19, CLIC5, POM121L2, PPCS, CCR5, MECOM, LINC03124, DPP8, PSMD11,
SNX19, VPS35, MYLK3, RNF186, EPOR, CNOT8, PSMD7, TDP1, MS4A4A, PHC3, LONP2, UBR7, CORIN, GAB1, CD163, DCLRE1C, HSBP1, CAPN3, DRICH1, GINS2, GTF2E1, SLC6A16, LCMT1, CR2, LAMA1,
SLC16A6, RAB11A, SSX7, EDEM2, KIR2DL4, PDGFC, RGSL1, FOXN3-AS2, SLC45A2, CYP2J2, DOP1B, CA1, CD320, MBD1, ALOX15B, RBBP7

Decreased expression (286):
IGHMBP2 PAFAH1B1 CDO1 LGALS8 CYP3A4 ARHGAP35 MTTP GRK6 SULT2A1 APOC3 BMP1 TAC3 VPS51 COL5A1 SLC2A2 APOA2 EMILIN1 AHSG PROC ATP5F1D A1CF CHRD PHB2 GREM2 AGT
DMPK ASGR1 MLXIPL SLC43A1 ADAMTS2 ABCG5 SLC11A2 CPN2 STRN4 EDNRA KCNH2 NR0B2 COL18A1 APBB1 SERPINC1 F12 NR1I3 COL11A2 TTR SHISAL1 COL16A1 LTA GPR162 IRF2BP1 PRL
IRF3 TRIM58 TEX14 COL2A1 RPL6 NID1 ATP8B2 SLC30A10 SSBP2 CBLB PENK F2 THY1 EGFL7 TRIM28 ABHD17A PIPOX APOC2 EGLN2 SF3B4 AMBP SOX15 ORM1 RGN MMP9
ALAS2 RGS3 SERPIND1 EEIG1 INTS11 PLCD1 CFHR5 NDUFV1 MARK4 DHRS1 WASL TOX3 AGXT SPHK1 PDLIM4 FBXL2 PRRX2 MAT1A SLC27A5 GYPE AKR1D1 SLC4A1 KPTN CYP2D7 PEX14
NAP1L3 SLC17A9 STIM1 CYP7A1 SYNGR3 PRR5 CDC34 GRIK5 GADD45A C11orf24 PTPN11 TENM1 ABCB11 HSPBP1 ZNF580 ACTC1 BAAT CYP2C9 KDM4C PPFIA1 DGKZ LRRC47 RPS15 UGT2B4 TXNL4B
OTUB1 TRIM17 USF2 CXXC1 IL26 LIPC MMP13 COL6A2 OGDHL DIXDC1 ITIH2 MINDY1 GFI1B APOE MUC6 SSUH2 CHI3L1 MFN2 PLD3 MAPKBP1 APOB DTX3 RPRM GCGR NPR2
DBP SMG6 COL4A2 RAB3IL1 RBFOX2 DMRT1 ACOX2 FAM110B GPX7 GCK SMTN ARID5A NUDT15 BSG THPO TRPC4 SSBP3 SMYD3 MAP2K2 CYP2C8 EDIL3 TSPAN2 CCDC9 UNC5B CRHR1
MBL2 CCDC106 RING1 ADAMTS13 KIF21B GUCA1A RGS14 TESK1 GRK5 NUCB1 SNRNP70 CYP3A43 ACSS3 HAMP GANAB CIC PRAF2 SLC22A7 ENC1 MAP2K5 KCTD15 EEF2 NFKBIL1 FURIN TMEM35A
ADGRL4 FXR2 ADAM2 FTL HIVEP3 NR3C1 BASP1 NNAT GNB1 CLCN1 CAMP SOX2 CNOT3 RBM42 GSDMD PTMS RPS6KB2 VEGFB GDI1 JUNB TM4SF20 SOX13 CDH22 NPPA ARG1
AKT2 CRTC1 GIT1 PPP2R5B NHLH2 OSGIN1 GYPA DCX BHMT2 SVIL TLN1 PINLYP NHLH1 ARHGAP33 CAMKK2 CCN4 ZNF574 PXDC1 VRK3 JUND KRT16 RXRB MAN1C1 F9 TUBA4A
SLC10A1 C9 METRN LCAT U2AF2 IFITM2 TP53I11 HSD11B1 EVL RARA TOMM40 UBE3C ZNF444 SERPINA4 APCS NACA4P PDS5B SLC34A1 PGF HPX ZBTB7C SUPT5H STK11 HPR OGFR
CEP104 KDELR1 FSTL3 MASP2 ASXL1 C8A SUCLG1 PRKAB2 SEMA6B ELAC2 F7
